Gene list: PRKDC knockdown 96h HCC515
Species: Homo sapiens
Database: Enrichr library L1000 Kinase and GPCR Perturbations
Set type: genes differentially expressed after knockdown, knockout, mutation or overexpression of the named gene
Resource: https://clue.io/

Up-regulated or higher (300):
AAMDC, ABHD8, ACOX1, ADAM8, ADAMTS8, ADGRE3, ADGRF1, ADRA1A, AGR2, AKAP8L, AOC4P, AP1B1, ASMT, ATF6B, ATP2B3, ATRNL1, ATXN7L1, AVPR2, AZGP1P1, BCL2L10, BRS3, BRSK2, C14ORF56, C22orf31, CABP2,
CACNA1S, CADM4, CAMKMT, CARD9, CCDC71, CCT8L2, CD209, CDH15, CDK16, CDKN2D, CELF3, CHRNA10, CHRNA4, CHRNB2, CIB2, CIRSR, CNPY4, CPLANE2, CPSF4, CRACDL, CRYBG2, CSF2RA, CSH1, CSH2, CSHL1,
CSNK1G1, CYP2A7P1, CYP2W1, DCAF15, DDX28, DEFB126, DGKQ, DHRS12, DHX32, DLGAP1, DNAJC28, DNASE1L2, DOHH, DPYSL4, DYRK1B, EDDM3A, ELAC1, ELP6, ELSPBP1, EPN1, EXOSC1, EXTL1, FAM120C, FAM215A, FAM76A,
FBXL18, FETUB, FGF21, FKBP1A, FKBPL, FLJ13224, FLJ22184, FOXA2, FOXD2, FOXL1, FOXM1, FOXP3, FSHB, FUT5, FZD8, GABRA5, GATB, GDNF, GFER, GH2, GLP1R, GNAT1, GOSR2, GP1BB, GPSM3,
GPX5, GRIK5, GRM7, GRM8, GRTP1, GSG1, GUCY2D, HCN2, HCN4, HCRT, HDAC6, HERC6, HES2, HGC6.3, HNF1A, HNF4G, HOXB9, HOXD9, HS3ST1, HSPA12A, HTR7, HUWE1, IFNA6, IGH, IGHA1,
IMPACT, IQCE, IRF2BP1, ITFG2, ITSN1, JPH2, KATNBL1, KCNH4, KCNQ4, KIAA0319, KLF17P1, KLF3-AS1, KLHL25, KLK14, KSR1, LDAH, LFNG, LHX5, LILRB5, LINC02249, LOC100294145, LOC284244, LOC399904, LOC441204, LOC646934,
LOC79999, LRAT, LRRC41, LTB4R2, LY6G6E, LYN, MAGEB3, MAGEB4, MAGIX, MAML3, MAP3K13, MAPK14, MAPK8IP1, MAPK8IP2, MAPK8IP3, MBL1P, ME2, MED25, MKRN7P, MLL4, MMP25, MRM1, MSH3, MTNR1B, MUS81,
MYH6, MYO7A, NDUFB7, NEU2, NEURL1, NEUROD4, NGDN, NLGN3, NMRK2, NOS1, NPHS1, NR5A2, NRDE2, OCLM, OR7C1, P2RX3, PAK1, PAX3, PAX8, PBX2, PCDHGA11, PCYT1B, PDCD1, PDZD7, PFKFB2,
PGK2, PIGQ, PIN1P1, PIWIL2, PLCB2, PLCB3, PLCH1, PLCH2, PNMA3, POLL, POMC, POU1F1, PPARA, PRDM16, PRDM8, PRMT8, PRX, PSEN2, PTMS, PTPN21, QTMAN, RAB40A, RAB40AL, RANBP1, RASSF9,
RAX, RBM17, RENBP, RFXAP, RGS12, RIN3, RPGRIP1, RPL17, RPL23A, RPL23AP53, RPL27, RPL7, RPN1, RPS6, RSF1, S100A5, SCRN3, SH2D3C, SHANK2, SHCBP1L, SIX5, SKIC3, SLC13A2, SLC22A14, SLC24A1,
SLC25A1, SLC25A42, SLC67A1-AS, SMARCA4, SNRNP70, SPAG11A, SSTR5, STK24, SUV39H1, SYF2, SYT5, TAF6L, TBCE, TBX10, TBX6, TFPT, THAP12, TMLHE, TMPRSS5, TMSB4Y, TNFRSF14, TONSL, TOP3B, TPSG1, TSC2,
TUSC2, UBOX5, UCN, VENTX, VRTN, VSX1, VWA7, WDTC1, WFDC8, WFS1, WNT8B, XYLB, ZFTRAF1, ZMAT5, ZNF142, ZNF174, ZNF205, ZNF219, ZNF221, ZNF280B, ZNF358, ZNF362, ZNF589, ZNF771, ZSCAN2

Down-regulated or lower (300):
USP4, CDC25A, MTERF4, CNOT9, OTOF, MIER2, ADAM29, SGTA, KRT38, EXOC6B, EYA3, NSFL1C, LAP3, PLEKHM1, WNT10B, CACNG5, SLC25A30, ADGRE1, MYOF, LOC100507164, COL8A1, GTPBP3, BNIP1, CD44, PIDD1,
MTCL2, TAS2R8, GABRQ, STAM2, BTBD7, TFAP2A, PHF2, BMP2K, DBT, HOOK2, HNRNPU, IGKV1D-8, CCDC87, ESS2, PIK3R4, NCKIPSD, BAP1, PART1, FMO6P, RGSL1, OR12D3, BCAP29, NOC2L, DIPK1A, TAS2R13,
TYMS, SS18L1, VENTXP1, SPTBN5, NSUN7, PSME3, NALF2, BRDT, AFAP1, GNA12, H3C1, RECK, MKS1, SLC38A12, CYLC2, LINC00474, FUT3, SEC24D, KIF18B, STXBP3, HTR7P1, MCPH1, NKX3-2, MAP7D3, TSPAN9,
CHAF1B, TRIM62, ASAP1-IT1, SOCS3, EPB41L4A, FOXN1, BIRC5, PRPF18, SNX29, CEP41, OR1A1, NOS3, OGFR, APPBP2, ARHGAP28, LIM2, PDHA2, QPCTL, GPR107, ABCA2, WARS1, ANXA2P3, LRRC40, GPR22, KCNV2,
N4BP3, BRWD1, H4C8, EXOSC2, LOXL2, SLC18A1, MPP3, ABL2, PRUNE1, LPAL2, HS3ST3B1, HMCES, GTSE1, NPAP1, KRT32, TTC4, IQCB1, PTPN12, TRAF2, H4C1, KLHL20, PCIF1, SHOX, ESPL1, KRTAP1-3,
IL21, ZNF335, NOCT, PRDM13, GPR137, PRKAA2, OSGIN2, ZAP70, AFF4, DDX27, DKFZP434C153, SPOUT1, ADAM20, LPL, ALG13, RAD54L, HIF3A, GPR3, RFC1, ORC1, PTPRT, RRH, GGA3, EXOC7, BHLHE40,
GGTLC2, RTEL1, IGHG1, RAB3D, SLC6A6, HBEGF, POMT1, NUP188, AHCYL1, GMEB2, SMG9, KCNMB2, ROR2, AGFG2, ST7L, KIAA0087, FCN2, PASK, TAAR3P, GTF2E1, GRIN2B, ZNF287, YIF1B, KCNMB3, BNIP3,
PHTF2, PPIL2, CDON, FOXE3, CYLC1, SH3BP2, UBIAD1, FAM182B, CDC73, BPY2, PDCL, EDRF1, LAT2, FANCA, LOC100507424, CACTIN, TAS2R16, LNPEP, TRAK2, USP29, STX2, IL11, C13ORF41, PPME1, TRMT61B,
B4GALT7, SRPX2, EED, CEP72, ELK4, TAAR2, CRYBB2P1, CENPO, NUDCD3, SLC39A9, DTNB, DENND6B, GDF15, POLM, TRMO, CDK6, COLQ, NTNG1, DOCK9, RABIF, B4GALNT1, RECQL5, ZWINT, OPN1SW, PKMYT1,
TIMELESS, LOC100093698, CAPN11, C1QL1, DND1, TMC7, POLQ, ARHGAP33, PVT1, PAQR4, CYP2A7, LOC647070, RAVER2, FSTL4, ART4, MS4A5, ARMCX4, ERBB3, DNAJB12, OSMR, PMS2P3, SHPK, MAPK8, UIMC1, WDR55,
EHMT1, DBN1, TTI2, ODF1, INTS9, KMT2A, TSGA10, KRT85, ZHX3, ZSCAN32, EDA, ZNF343, LPCAT3, RNF41, PREX2, DCP1A, DRG2, PRPF38B, AMIGO2, RAB11FIP3, PTGS2, MAPK4, ATG4B, TNKS, LARP7,
LUZP4, GRIK3, FAF2, RAB30, UNC93A, NUP88, GP6, LRIT1, GJB3, SCARA3, HR, STK38, TTLL5, TK1, MLNR, RAD51C, ABHD18, MEG3, SFSWAP, ZNF638, MC5R, BTG4, VAV2, SYCE1L, GAPVD1
